BC-22-RZ85_10uM
Homo sapiens, Harmonizome dataset NIBR DRUG-seq U2OS MoA Box Gene Expression Profiles

Dose=10uM, n,n-Bis(1,3-benzodioxol-5-ylmethyl)-1-butyl-2,4-diphenyl-1h-imidazole-5-methanamine, C5a Antagonists targeting C5AR1 (Novartis, 10210160)

Link: https://pubchem.ncbi.nlm.nih.gov/compound/10210160
Set type: drug perturbation
Association: gene-drug perturbation associations by differential expression of gene following drug perturbation
Measurement: gene expression by RNA-seq

Increased expression (11):
SERPINE1, SCNN1A, MT1E, MT2A, BEX2, KRT4, NNMT, CAV1, CLPTM1L, CCN2, TXNRD1

Decreased expression (24):
- KRT17 (keratin 17)
- KRTAP2-3 (keratin associated protein 2-3)
- NDUFAF8 (NADH:ubiquinone oxidoreductase complex assembly factor 8)
- SNRPB (small nuclear ribonucleoprotein polypeptides B and B1)
- FASN (fatty acid synthase)
- NF2 (NF2, moesin-ezrin-radixin like (MERLIN) tumor suppressor)
- CCNI (cyclin I)
- EIF5AL1 (eukaryotic translation initiation factor 5A like 1)
- SCD (stearoyl-CoA desaturase)
- GAPDH (glyceraldehyde-3-phosphate dehydrogenase)
- TEDC1 (tubulin epsilon and delta complex 1)
- IRF3 (interferon regulatory factor 3)
- LAGE3 (L antigen family member 3)
- SRMS (src-related kinase lacking C-terminal regulatory tyrosine and N-terminal myristylation sites)
- MRPL40 (mitochondrial ribosomal protein L40)
- TUBB (tubulin beta class I)
- REEP2 (receptor accessory protein 2)
- DTYMK (deoxythymidylate kinase)
- PSMD3 (proteasome 26S subunit, non-ATPase 3)
- SREBF1 (sterol regulatory element binding transcription factor 1)
- JPT1 (Jupiter microtubule associated homolog 1)
- RPL8 (ribosomal protein L8)
- DYNLL2 (dynein light chain LC8-type 2)
- MRPL14 (mitochondrial ribosomal protein L14)
